Organism: Homo sapiens
Source: Harmonizome dataset Tahoe Therapeutics Tahoe 100M Perturbation Atlas
Set type: drug perturbation
Association: gene-drug perturbation associations by differential expression of gene following drug perturbation
Measurement: gene expression by RNA-seq

Increased expression (100):
HSPA5, GAPDH, DCBLD2, CD44, HSP90AB1, MT2A, CALR, PALM2AKAP2, HSP90B1, SPARC, B2M, UBC, PTMA, PLAT, COL3A1, RHOBTB3, STC1, FBN1, FNDC3B, AKAP12, SQSTM1, CALM2, S100A10, RPS3, LDHA,
TMSB10, APP, EEF2, MYH9, IQGAP1, ENO1, SFTPA2, CANX, NHS, NAP1L1, EIF1, RPL26, TMSB4X, GLIS3, RPL23, CD99, TPM3, PRRC2C, GLS2, WWTR1, HDAC9, TPT1, ACTG1, HNRNPA2B1, RPS6,
FLNB, RPS8, GPC6, SEPTIN9, OPTN, RACK1, STAT1, BNIP3L, ARL6IP1, ITGB1, SPTBN1, RPL12, PPP1R15A, SBF2, DPYSL2, PKM, PPFIBP1, FTH1, ANXA2, NPM1, RPL19, CTSB, ERBIN, RPLP2, CALM1,
HIVEP2, HUWE1, ATP13A3, MB21D2, RPL37A, RASA2, RPS24, MAP4, TM4SF1, RPLP1, MPRIP, RPS27A, KLF6, OSBPL8, OGA, SERPINE1, EEF1A1, YWHAZ, YWHAE, SMYD3, RASSF8, ASPH, SPTAN1, AKT3, AKAP13

Decreased expression (100):
IGFBP3 ADAMTS6 FN1 COL5A1 ABI3BP KCNQ5 ZC3HAV1 TRIO CACNA2D3 IFIT2 ABCA1 SUCNR1 DCLK2 SEMA5A DIRAS3 CDH13 MSI2 RIGI PRSS23 SAMD9 ZFP36L1 IFIT3 SORBS2 MX2 PODXL
EGFR MEIS2 NAV1 FLT1 SLC38A1 RBMS3 CUX1 CDC42EP3 MRPS6 DGKG GBE1 ADARB1 IL7R SLC5A3 SLC39A11 TNS3 NDRG1 FNDC3A CD109 RPS6KA2 THBS2 OASL PCDH7 KRT81 DDX60
PLXNA2 RPTOR FGF13 PRKAG2 TENM3 DLG1 COL8A1 LRRC17 ITGA5 LOXL2 WARS1 MACF1 RPS6KC1 COL1A1 MAP1B ULK1 HILPDA ZMYND8 TPM1 PDE4D SLC8A1 MED13L IFITM1 ZMIZ1 BHLHE40
DIP2C ITPR1 MTCL1 SLCO1B3-SLCO1B7 SH3RF3 TOX MARCKS IFIT1 IGFBP6 RNF213 IMMP2L MAP4K4 AEBP2 FMN2 MBNL1 LDLRAD4 DENND1A PFKFB4 JAZF1 SYTL3 CCND1 IARS1 ISG15 IKBIP HLA-C

Set: Brivudine_A-172
Brivudine perturbation in A-172 cell line (Tahoe Therapeutics)
